# Regulation of transcription in THP-1, AZD5576 (CDK9i) 170.0 nM

Organism: Homo sapiens
Source: BioGRID ORCS
Library: Brunello (human) (CRISPRn, knockout, Cas9)
Format: Pool, phenotype screen
Genes scored: 20104
Analysis: MaGeCK
Hit criterion: Score.2 (p-Value) < 0.1 AND Score.4 (sgRNA number) > 3.0
Study: Vervoort SJ (2021), PMID 34004147

Hit genes were enriched in a population which retained transcription (based on EU incorporation and FACS)  in the presence of CDK9i

Hits (40):
- INTS8 (integrator complex subunit 8): MAGeCK pos score 3.3e-06
- INTS6 (integrator complex subunit 6): MAGeCK pos score 8.21e-05
- ROBO1 (roundabout guidance receptor 1): MAGeCK pos score 8.57e-05
- PFKP (phosphofructokinase, platelet): MAGeCK pos score 9.68e-05
- OR2G2 (olfactory receptor family 2 subfamily G member 2): MAGeCK pos score 0.000117
- CETP (cholesteryl ester transfer protein): MAGeCK pos score 0.000203
- MN1 (MN1 proto-oncogene, transcriptional regulator): MAGeCK pos score 0.00027
- ANP32E (acidic nuclear phosphoprotein 32 family member E): MAGeCK pos score 0.000291
- EDEM1 (ER degradation enhancing alpha-mannosidase like protein 1): MAGeCK pos score 0.000358
- TSGA10IP (testis specific 10 interacting protein): MAGeCK pos score 0.000416
- CDC42BPB (CDC42 binding protein kinase beta): MAGeCK pos score 0.000429
- SLC1A1 (solute carrier family 1 member 1): MAGeCK pos score 0.000439
- CRLF1 (cytokine receptor like factor 1): MAGeCK pos score 0.000528
- ZNF682 (zinc finger protein 682): MAGeCK pos score 0.00056
- SGSM2 (small G protein signaling modulator 2): MAGeCK pos score 0.00069
- USP35 (ubiquitin specific peptidase 35): MAGeCK pos score 0.000775
- CDH24 (cadherin 24): MAGeCK pos score 0.00082
- OR11G2 (olfactory receptor family 11 subfamily G member 2): MAGeCK pos score 0.000853
- RCVRN (recoverin): MAGeCK pos score 0.000886
- SPANXN2 (SPANX family member N2): MAGeCK pos score 0.000938
- C19orf38 (chromosome 19 open reading frame 38): MAGeCK pos score 0.00101
- NKX1-1 (NK1 homeobox 1): MAGeCK pos score 0.00101
- PI4KB (phosphatidylinositol 4-kinase beta): MAGeCK pos score 0.00104
- ADAM21 (ADAM metallopeptidase domain 21): MAGeCK pos score 0.00107
- LUZP6 (leucine zipper protein 6): MAGeCK pos score 0.00107
- IFT140 (intraflagellar transport 140): MAGeCK pos score 0.00107
- ACBD6 (acyl-CoA binding domain containing 6): MAGeCK pos score 0.00109
- PASK (PAS domain containing serine/threonine kinase): MAGeCK pos score 0.00111
- CABP7 (calcium binding protein 7): MAGeCK pos score 0.00112
- NKD2 (NKD inhibitor of Wnt signaling pathway 2): MAGeCK pos score 0.00113
- GAGE2A (G antigen 2A): MAGeCK pos score 0.00114
- DZANK1 (double zinc ribbon and ankyrin repeat domains 1): MAGeCK pos score 0.00114
- PARP2 (poly(ADP-ribose) polymerase 2): MAGeCK pos score 0.00116
- GFPT2 (glutamine--fructose-6-phosphate transaminase 2): MAGeCK pos score 0.00122
- SEC63 (SEC63 protein translocation regulator): MAGeCK pos score 0.00129
- OR5AU1 (olfactory receptor family 5 subfamily AU member 1): MAGeCK pos score 0.00134
- PARP1 (poly(ADP-ribose) polymerase 1): MAGeCK pos score 0.00138
- SRL (sarcalumenin): MAGeCK pos score 0.00143
- ZNF251 (zinc finger protein 251): MAGeCK pos score 0.00145
- PIGH (phosphatidylinositol glycan anchor biosynthesis class H): MAGeCK pos score 0.00146

Cells: THP-1 (Monocytic Leukemia Cell Line)
Setup: Drug Exposure, 16 Hours, AZD5576 (CDK9i) 170.0 nM
Phenotype: RNA accumulation
